Set: Carbonate Apatite Deliver Amounts GSE93162 2
Species: Mus musculus
Database: Enrichr library RNAseq Automatic GEO Signatures Mouse
Study: GSE93162
Set type: genes differentially expressed between conditions of a GEO RNA-seq study

Up-regulated or higher (250):
Ttc39a Itgb4 Cotl1 Gm7206 Pfkl Bcl3 H2-T5 Rab11fip4 Sqle Lgmn Tcf7l1 Ccl8 Igtp Acat2 Nccrp1 Rdh9 Ca4 Per2 Mvd Adar Klk1b27 C2 Smim24 Usp2 Abi3
Ms4a7 Slc37a1 Batf2 Gbp3 Herc6 Aqp4 Atp1a1 Ifit3 Muc3a Ngef Lgals3bp Nr1d1 Zfp36 Tgm3 Cyp2d12 Ca1 Syt7 Stat1 Zbp1 Mvk Clcn2 Gm12551 Fkbp5 Arhgap27 Gpnmb
C4b Fos Ciart Acsf2 Ankrd37 Mxd1 Chit1 Rilp Abcc3 Agr2 Hk2 Trim30a Serpina3n Cyp26b1 Spats2l Tgtp1 Upp1 Tnip3 Cyp2c69 Msmo1 Ifit3b Ddx60 Selenbp1 Gm43302 Ptprr
Nat8f4 Cyp4f14 Selenok-ps8 Metrnl Btnl1 Ucp2 H2-K1 Igfbp2 Junb Sco2 Akr1b8 Fasn Ly6m Slc17a9 Irs2 B4galt5 Myo1a Plvap Oas3 Ccn3 Irgm2 Ly6a Per1 Pld5 Oasl2
Higd1a Dhcr24 Myo18a Lamb3 Ifi44 Scnn1g Tmem253 Rdh10 Ak7 Rasd2 Rep15 Mnmip1 Irf9 Egln3 Fdps Plek2 Ifit1 2200002D01Rik Cmpk2 Ccl12 Oas1a F3 Slfn2 Idi1 Ifi27l2a
Pim3 Ifitm1 Mmp3 Saa1 Tspan4 Dbp Gprc5a Pfkfb3 Art2a Ubc Slc2a5 Oas2 Ldlr Pgk1-rs7 Crybg2 H2-Q6 Per3 Dgat2 Btnl5-ps Ptk6 Fa2h Irf7 Adap1 H2-Q5 Isg15
Bhlhe40 Cipc Mgat4c B3gnt7 Slc36a1 Nr1d2 Tef Ccl21a Slc10a2 Plac8 Ifitm3 Gsta1 Tldc2 Ptprh Nrap Insig1 Spint1 Slc13a2 Scnn1a Gbp4 Tmem106a Cdc42ep5 Upk3b Clec7a Slc26a3
Ugt1a6b Psmb8 Slc16a3 Avpi1 Nr1h4 Gtpbp2 RP23-145I16.3 Apol9b Herpud1 Gm9790 Acer1 1810065E05Rik Kyat1 Oasl1 Tns4 Cyp51 Aacs Apol9a Pla2g2a Epha2 Atp12a Ifit1bl1 Sgk2 Gm5431 Fcgbp
Gm5537 Ccdc116 Gbp10 2010003K11Rik H2-K2 Tns2 Slc9a3 Espn Lgals3 Slfn4 Apoc2 Gbp5 Tat Iigp1 Ly6g Aqp8 Upf3a Sod3 Rtp4 Lss Mcrs1 Gpt Pcsk9 Ifi44l Acot11
Ccl22 Mlkl Thrsp Ace Coq10b Cpn2 Capn9 Bnip3 P2ry2 Amdhd2 Parp9 Psenen-ps Lgals9 Sult2b1 Id1 Anks4b Igkv2-112 Rps16-ps2 Krt17 Hspb1 Plk3 Lnx1 Xaf1 Hp Mall

Down-regulated or lower (250):
Igkv4-57-1, Slamf6, Ighv3-2, Igkv4-57, Ighv8-11, Ighv1-77, Cd19, Gpc2, Soat1, Utrn, Ccdc18, Blk, Tmc5, Atp13a4, Abcg2, Jchain, Bank1, Hyls1, Mptx1, Brca1, Ighv3-8, H2-Ob, Lax1, Igkv14-111, Aim2,
Rimbp2, Mis18bp1, Ccp110, Ighv3-5, Cldn8, Swt1, Slc17a4, Igkv8-21, Serpina9, Tent5c, Glipr2, Cd52, Ascl2, Ighv1-80, Slc12a2, Igkv12-46, Trim7, Igkv4-80, H2-Eb2, Ak6, Igkv3-7, Ighv1-82, Stap1, Arhgap19, Ncaph,
Ier5, Pax5, Slc34a2, Gm14681, Kif15, Ighv5-4, Trpm6, Spc25, Gm10233, Slc35e3, Igkv4-55, Cd79b, Fcer2a, Igkv1-135, Top2a, Aspm, Creg1, E2f2, Ighv1-71, Fsd1l, Lgr5, Fancd2, Nox1, Hba-a2, Nrm,
Trim59, Cd37, Ndc80, Mxd3, Clock, Mpzl1, Chodl, Knl1, Bora, Irag2, Abcg1, Add3, AC125149.3, Ighv5-12, Rasgrp3, Ckap2l, Alas2, Epyc, Cldn2, Ncapg2, Zfp1010, Ighv1-42, Egfr, Coq8a, Txndc16,
Ighv1-5, Tspan12, Dennd2b, Bcl2l11, Ypel2, Mki67, Ighv14-3, Paip2b, Dusp28, Bmal1, Prim1, Ighg2c, Naaladl2, Hba-a1, Pcdh17, Npy1r, Ercc6l, Abcg5, Gm4294, Ugt2b35, Mastl, Hbb-bs, Bok, Camta1, Ighv9-4,
Kif20a, Snn, Bche, Neil3, Pou2af1, Cxcr5, Ppwd1, Igkv6-32, Ighv2-9, Dnajc28, Napepld, Tnfrsf13c, Col5a3, Cps1, Cpm, Aph1b, Hbb-bt, Clec2e, Igkv17-127, Cytip, Ighv1-14, AF529169, Cr2, Iglc1, Zfp397,
Igkv4-53, Stil, Septin6, Ces1c, Ighv1-64, Ighv8-8, Stom, Cry1, Lifr, Igkv5-43, Gm20431, Ighv1-69, Mme, Anln, Tcaf1, Gm4204, Tarbp1, Rad54b, Lonrf3, Ighv3-6, Cacna1i, GM26602, Irf4, Spon2, Ighv1-43,
Igkv3-5, Ighv5-17, Ubxn7, Ncapg, Depdc1a, Igkv3-12, Agfg2, Ngb, Ighv8-12, Dock11, Omg, Clca3a2, Vtcn1, Gcat, Tmem139, Fam111a, Dtx4, Sgo1, Mkx, Kntc1, Igkc, Hvcn1, Cd22, Igkv17-121, Fcmr,
Ighv2-6, Igkv4-61, Nfil3, Ttr, Nemp1, Sox4, Gm1972, Aldh1a3, Gm15428, Dpyd, Camsap2, Cyp39a1, Smpx, Igha, Tmem132c, 4833420G17Rik, Pcgf6, Bub1, Gvin5, Igkv4-72, Iglv1, Cenpe, Mybl1, Zfp760, Igkv4-59,
Rnf32, Ell3, Pclaf, Cd79a, Mzb1, Sir2l1, Esco2, Igkv12-98, Stk26, Npat, Ctns, Igkv12-44, Igkv19-93, Npas2, Ms4a1, Ighg1, Kif11, Ighv4-2, Ace2, Hmmr, Prc1, Bmp3, Ighv1-55, Ighd, Rasl11a
